Organism: Homo sapiens
Source: Harmonizome dataset CMAP Signatures of Differentially Expressed Genes for Small Molecules
Set type: small molecule perturbation
Association: gene-small molecule associations by differential expression of gene following small molecule perturbation
Measurement: gene expression by microarray

Increased expression (98):
ANXA10 GPR107 PMS2P2 HDAC5 SUMO1 SBF1 ECPAS GBX2 DLX2 MAGEA12 NTSR1 TMEM209 FAM53B UBE3A RBFOX2 ELK1 CACYBP CABYR MVK DUS4L CD40 IL15RA NIPAL2 LHPP CORO2A
TMED2 IGF1R SEL1L LRP6 AK1 IKZF1 PTK2B MFGE8 ZNF552 TUSC3 CUL4B CACNA2D2 OCRL PLK3 WDR1 BTBD7 IDI2-AS1 CDK3 ARHGAP35 BCOR SMARCA2 ABHD18 SPTLC2 SUN1 FLJ21369
ASPHD1 STX7 BCL2L1 CACNG4 ZFHX2 PVR RARG CHI3L2 TDRD3 NFYA JHY CLDN17 EXT1 SEMA3B NPR3 MAPK7 SERPINB3 RRP1B SEMA3F ZNF37BP ALOX12P2 RNF39 N4BP1 CWH43 FSD1
RCBTB2 SAYSD1 FZD7 MOB3B MCM4 LMF1 GNAQ KLF4 POLL HLCS C1orf159 IL17RC NDP SPTLC1 SAXO6 CORT UBXN1 PLCB3 NFYC COL6A1 UBE2J1 PEX3 IRF5

Decreased expression (97):
- ACOT8 (acyl-CoA thioesterase 8)
- ADAMTS20 (ADAM metallopeptidase with thrombospondin type 1 motif 20)
- ALKBH4 (alkB homolog 4, lysine demethylase)
- ARPIN (actin related protein 2/3 complex inhibitor)
- ATAD5 (ATPase family AAA domain containing 5)
- ATAT1 (alpha tubulin acetyltransferase 1)
- ATP4B (ATPase H+/K+ transporting subunit beta)
- BACH2 (BACH transcriptional regulator 2)
- BFSP1 (beaded filament structural protein 1)
- BTBD18 (BTB domain containing 18)
- C1QTNF3 (C1q and TNF related 3)
- C8B (complement C8 beta chain)
- C8orf44 (chromosome 8 putative open reading frame 44)
- CCDC40 (coiled-coil domain 40 molecular ruler complex subunit)
- CCL22 (C-C motif chemokine ligand 22)
- CCT6B (chaperonin containing TCP1 subunit 6B)
- CD300C (CD300c molecule)
- CDK20 (cyclin dependent kinase 20)
- CLDN1 (claudin 1)
- CLDN11 (claudin 11)
- CLN6 (CLN6 transmembrane ER protein)
- CMKLR2 (chemerin chemokine-like receptor 2)
- CNPY4 (canopy FGF signaling regulator 4)
- CNTFR (ciliary neurotrophic factor receptor)
- CNTNAP3B (contactin associated protein family member 3B)
- CPA4 (carboxypeptidase A4)
- CTF1 (cardiotrophin 1)
- CTRC (chymotrypsin C)
- CTSK (cathepsin K)
- EGFL7 (EGF like domain multiple 7)
- ELAPOR1 (endosome-lysosome associated apoptosis and autophagy regulator 1)
- FABP6 (fatty acid binding protein 6)
- FAM120C (family with sequence similarity 120 member C)
- FAM186A (family with sequence similarity 186 member A)
- FBXO22 (F-box protein 22)
- FGL1 (fibrinogen like 1)
- FOXC1 (forkhead box C1)
- GALK1 (galactokinase 1)
- GPR39 (G protein-coupled receptor 39)
- GUCA1B (guanylate cyclase activator 1B)
- HLA-DMA (major histocompatibility complex, class II, DM alpha)
- HSPA1L (heat shock protein family A (Hsp70) member 1 like)
- HTR1E (5-hydroxytryptamine receptor 1E)
- HTR1F (5-hydroxytryptamine receptor 1F)
- IFI6 (interferon alpha inducible protein 6)
- IL22 (interleukin 22)
- KANSL1L (KAT8 regulatory NSL complex subunit 1 like)
- KDM4D (lysine demethylase 4D)
- KIF13A (kinesin family member 13A)
- KLK1 (kallikrein 1)
- KMT5A (lysine methyltransferase 5A)
- LIPG (lipase G, endothelial type)
- LMTK1 (lemur tail kinase 1)
- LY6G5C (lymphocyte antigen 6 family member G5C)
- MFHAS1 (multifunctional ROCO family signaling regulator 1)
- MIP (major intrinsic protein of lens fiber)
- NEK11 (NIMA related kinase 11)
- NOD1 (nucleotide binding oligomerization domain containing 1)
- OSMR (oncostatin M receptor)
- PAQR5 (progestin and adipoQ receptor family member 5)
- PARP3 (poly(ADP-ribose) polymerase family member 3)
- PARP6 (poly(ADP-ribose) polymerase family member 6)
- PHOX2B (paired like homeobox 2B)
- PIGQ (phosphatidylinositol glycan anchor biosynthesis class Q)
- PLEKHJ1 (pleckstrin homology domain containing J1)
- PLPPR1 (phospholipid phosphatase related 1)
- PLXNA3 (plexin A3)
- PNPLA3 (patatin like domain 3, 1-acylglycerol-3-phosphate O-acyltransferase)
- POMT2 (protein O-mannosyltransferase 2)
- RASAL2 (RAS protein activator like 2)
- RBFOX1 (RNA binding fox-1 homolog 1)
- RHBDD3 (rhomboid domain containing 3)
- RNF125 (ring finger protein 125)
- RNF208 (ring finger protein 208)
- RORC (RAR related orphan receptor C)
- SELPLG (selectin P ligand)
- SH3BGR (SH3 domain binding glutamate rich protein)
- SIRT6 (sirtuin 6)
- SLC2A8 (solute carrier family 2 member 8)
- SLC39A7 (solute carrier family 39 member 7)
- SLC5A1 (solute carrier family 5 member 1)
- SLC5A2 (solute carrier family 5 member 2)
- SLC67A1-AS (SLC67A1 antisense RNA)
- SPINK1 (serine peptidase inhibitor Kazal type 1)
- STUM (stum, mechanosensory transduction mediator homolog)
- TASL (TLR adaptor interacting with endolysosomal SLC15A4)
- TM4SF5 (transmembrane 4 L six family member 5)
- TMEM212 (transmembrane protein 212)
- TMPRSS6 (transmembrane serine protease 6)
- UGT8 (UDP glycosyltransferase 8)
- UNC93B1 (unc-93B1 regulator of TLR signaling)
- ZFYVE16 (zinc finger FYVE-type containing 16)
- ZNF212 (zinc finger protein 212)
- ZNF219 (zinc finger protein 219)
- ZNF667 (zinc finger protein 667)
- ZNF671 (zinc finger protein 671)
- ZNF747 (zinc finger protein 747)

Set: fulvestrant-6867
